Gene list: racecadotril-5755
Species: Homo sapiens
Database: Harmonizome dataset CMAP Signatures of Differentially Expressed Genes for Small Molecules
Set type: small molecule perturbation
Association: gene-small molecule associations by differential expression of gene following small molecule perturbation
Measurement: gene expression by microarray

Increased expression (100):
ACSM3 AKT3 ALDH1B1 APC ARHGAP24 ARNT ASTN2 ATAD5 ATP10A BBC3 BCL3 C3AR1 CAMK2B CCDC85C CCL13 CD53 CLCN4 CNGA1 COX6A2 CSF2 CYP3A5 DGCR2 DKFZP434C153 DMBT1 DMRT1
DNAJA4 ETS1 FABP3 FABP4 GABBR1 GEMIN7 GHRHR GRK2 GSTM5 GSTT2 HOXB3 HPCAL4 HUS1 IGSF6 IKZF5 IL1RN IL2 ING1 ING4 ITIH2 ITIH5 KCNMB2 KLHL22 LIG3 LMO2
MC2R MFSD6 MIER2 MPZ MTAP NDUFA5 NELL2 NFKB2 NPIPB3 NSD3 OR2B2 OR2F1 PACS1 PCDH12 PDE12 PHF20 PKNOX2 PLEKHB1 PODNL1 PTGER3 RBMS2 REC8 RIMS3 RNF39 SEL1L
SEMA5A SEMA7A SFTPB SHISAL1 SIRT5 SKP2 SLC68A1 SLC6A20 SNCAIP SORBS2 SOS2 SRPK2 STUM SULF1 THBD TJP3 TSNAXIP1 TSPAN32 U2SURP UGT2B15 USP29 VWA5A WHRN ZNF225 ZNF573

Decreased expression (98):
SCG2, LIMS2, SUGCT, PXMP4, MAGI1, ALPK1, CTDP1, MBL1P, ZNF362, CDK6, SAMD9, TENM1, LRP2, CRLF1, IGSF3, CPPED1, DTX2, NDRG4, ASPSCR1, GPX2, DEF6, USP19, SH3BGR, SCAI, RAB3A,
SRD5A3, VN1R1, EGFL7, TINAGL1, GNB1L, LPAR3, MOXD1, ZNF671, ZNF862, SUZ12P1, NPHS2, ANXA10, TCEAL2, PLEKHF1, PWAR5, P3H2, SETD1A, H3C8, FKBP8, MRAS, SEC61A2, SLC9A8, TUBB2B, HLA-DQB2, CA5BP1,
LMO7, C1RL, POMT2, MBTD1, IFNA14, LINS1, SCN10A, XYLT2, B4GALNT1, TMEM209, STEAP4, EEIG1, TEDC2, SAYSD1, UBTD1, SLC5A2, OTUD3, TNS2, DBNDD1, PLAAT4, PLEKHO1, AKR1B1, MLYCD, ST6GALNAC2, HOXA7,
CDKN2D, PRF1, LRRK1, SERGEF, PRAMEF11, ZNF74, ORAI3, RAC3, ABCB8, CCNJL, NPM3, CLDN14, MILR1, AHDC1, KRT9, ZNF747, IFI6, SMA4, PRR14L, WFDC2, CPED1, MPP3, APLP1
